LJP005 HEPG2 24H-PD-0325901-0.12
Homo sapiens, Enrichr library LINCS L1000 Chem Pert

Set type: genes differentially expressed after treatment with a drug or compound
Resource: https://clue.io/

Up-regulated or higher (120):
ABAT, ABCA5, ABCA8, ABCC6, ABHD4, ACAA1, ACSF2, ACSL1, AKAP7, AKR1C1, AKR1C2, AKR1C3, ALAD, ALDH3A2, ALDH6A1, ANK3, APOC3, APOE, ARL6IP1, ASS1, AUH, BEX1, C5, C6orf62, CAT,
CCNG2, CDC42EP4, CDKN1C, CDKN2C, CDO1, CEBPA, CES1, COBLL1, CX3CR1, CYP27A1, DAG1, DAPK1, DDAH2, DEFB1, DTX4, EIF1AY, EPHX1, ERBB2, FADS1, FADS2, FAH, FEZ1, FGFR3, FOXO4, FTH1,
GDPD5, GLT8D1, GLUL, GOLGA8H, GPER1, GPM6B, GPRC5B, GPX3, GSTA1, GSTA4, HDAC6, HMGCS1, HMGCS2, HMOX1, HOXA5, HSDL2, ID2, IRS2, ITGA7, KDM5D, KLHDC2, KNG1, KRT17, LIMCH1, LMO2,
LSS, MAPT, MEIS1, MINDY1, MSMO1, MTSS1, NFIL3, NFKBIA, NRCAM, NREP, NUPR1, OBSL1, OPN3, PAH, PBX1, PCK1, PDLIM1, PDZK1, PHYH, PLPP3, PNRC1, PYCARD, RABGAP1L, RBKS, RPS11,
SATB1, SCD, SIDT2, SLC1A1, SLC25A20, SLC26A2, SLC4A4, SLPI, SNN, ST6GALNAC2, SULT1A1, SULT1A2, SYT17, TF, TMT1A, TSKU, TTC3, TXNIP, UBE2L6, VAT1

Down-regulated or lower (107):
TACSTD2, TGFBR2, GREM1, TCF7L2, SLC12A2, ACTG2, FAT1, SHC1, DUSP6, IGHM, MMP12, GEM, FILIP1L, SLC16A3, VCAN, SPTBN1, HES1, PLBD1, ENO1, SQOR, UPP1, CEMIP, H1-0, PUS7, THBS2,
NETO2, POLR2I, ITGB5, FOSL1, LSM5, MCAM, BYSL, IER3, DUSP5, LSG1, COL3A1, SPRY4, PDLIM3, ITGA6, STC1, ANXA3, ENC1, NNMT, PHLDA1, ECT2, TNC, GLS, ENO2, CLDND1, PNO1,
EPHA2, TFPI, IMP4, ANXA1, FAM3C, CEMIP2, CD9, STEAP1, EPCAM, MAFF, EMP1, GNG11, TGFBI, SLCO4A1, MYC, CD24, RRM2, ADAM9, BAZ1A, NOLC1, TPM2, SLC25A32, INPP1, GLRX, MT1X,
COL6A3, F2RL1, DPT, RGCC, NRP1, S100A6, MT1E, NOP56, PROCR, CRISP3, KRT18, ALDH1A3, PON2, AREG, THBS1, PHLDA2, NOP16, LOXL2, NOP2, PLOD2, MAP2K3, ELK3, SPRED2, AKAP12, MMP9,
ERG, FHL2, COL1A1, ADM, CCN1, SERPINE1, CCN2
